Organism: Homo sapiens
Source: Harmonizome dataset Carcinogenome Chemical Perturbation Carcinogenicity Signatures
Set type: small molecule perturbation
Association: gene-small molecule perturbation associations by differential expression of gene following small molecule perturbation
Measurement: gene expression by L1000 assay

Increased expression (14):
CXCL2 HERC6 ZNF589 HLA-DRA MAP7 SMARCD2 DYNLT3 CDK19 P4HTM PPARG ABCC5 CHEK2 ABHD6 SSBP2

Decreased expression (19):
IARS2, CCNB2, PKIG, ZDHHC6, ST6GALNAC2, SLC7A5, RAI14, PCNA, WASHC4, SLC35F2, RFC2, ITGAE, ITFG1, LDHD, FASTKD5, CDC25B, EIF5, ABCF3, GNAS

Gene set: CRCGN013_HEPG2_24H:F12
DMSO perturbation at 24 h in HEPG2 (Carcinogenome)
